HCAR1 knockdown 96h PC3
Homo sapiens, Enrichr library L1000 Kinase and GPCR Perturbations

Set type: genes differentially expressed after knockdown, knockout, mutation or overexpression of the named gene
Resource: https://clue.io/

Up-regulated or higher (300):
ESR1, NOS3, SSTR3, FSCN2, CFAP45, MSI1, SIRT5, S100A4, IDH3B, NUDT7, KLHDC2, ABCC8, OXLD1, ACOX1, SNAPC2, LOC100130741, BRSK2, FOXN1, ARHGEF16, RNF38, MAPK11, EPB41L1, H4C7, RUVBL1, SMARCA2,
H1-5, NOSIP, SESN1, COL16A1, EIF6, POLL, SLC16A5, LARP7, MMP15, CASZ1, DEGS1, FER1L4, EAPP, RCC1, TPPP, SLC52A1, CLTB, MYO7B, ISOC1, GRIN1, ARFGAP2, RPL7A, CHD7, ICE2, ANAPC2,
MEAK7, MMS19, ZNF532, LSM4, CBLB, KCNQ2, SMYD3, NECAB2, LOC400084, POLG2, ZNF221, PCDHB17P, ETF1, SPACA1, CNPPD1, ZNF16, ZC3H7B, STAP2, BTNL3, LMO1, GCM2, LLGL2, LRP2BP, SNX10, SLC37A4,
SLC7A9, TCEAL2, SBNO1, CACNA1B, PCDHGA10, XRCC4, ARHGAP24, FFAR2, ELP6, VWA7, WDR25, DECR1, MAPK1IP1L, RAP1A, TTLL7, MAD2L1BP, MYCBP2, MGAT5, DRD2, NUBP1, OPRK1, GIPR, LONP2, TMED1, COQ8B,
HTR7, ETV2, ATF7IP, KNL1, DCXR, ABCF3, PSMD12, CCDC82, YOD1, CCDC15, SPIN2A, ZNF813, AIM2, ALDOB, UQCRH, CDS2, ST3GAL5, NOL3, ACBD4, FUT7, PPIE, UGGT2, SCN1B, TRIM2, TTC19,
FLCN, ADAMTS13, CNR1, RBFA, FAM120C, SEC22A, HSD17B1, GAS1, KIF26B, ZNF223, LSM2, SCYL3, TAF4, DGCR6L, ST3GAL4, RBM22, PRDM12, NSUN3, KCNH1, RANGAP1, RPS10, DONSON, NINJ1, LOC389906, TMEM59,
PPIEL, SNRPB2, RACK1, MRPL2, UBE3B, NTRK3, POU1F1, NDUFS4, SKIC3, EPS15, RPL23A, MTUS2, BAHD1, MYT1, SNAP91, TNIP2, STYK1, ADAP1, RHBG, HEBP1, FASTKD4, IL3RA, FOXJ3, STXBP2, CEP250,
MALL, WBP2, RAP2A, SLC5A2, ZNF696, ATP5ME, LGALS9, LOC100507619, KATNB1, PRPF19, MTMR3, ABHD6, NOLC1, BLCAP, RIPOR2, GRIK2, PUF60, GPR45, RPS2P45, CSNK1A1, SYT12, NSDHL, LTB4R, DCTD, SLAMF7,
SPATA2L, GSTM1, HOXC5, IL12RB1, B9D2, ADGRF1, USP19, TRPV6, TTC21B, UBXN7, SMARCD2, CHRNA4, ABCC5, OPRD1, G0S2, TIMM17A, MZF1, SHLD2, PHTF1, GTPBP1, NDUFA5, KRT19P2, DPYS, KCNJ9, TMEM186,
B3GNT4, HDAC11, C13ORF41, LOC100287483, SNAP25, CSNK1G3, ZCCHC14, FOS, PTCRA, FMO4, TULP1, ATP2B3, PCDHB8, ACADS, RPA4, NIPBL, OR1F2P, CHN2, TRAPPC6A, BICRA, YJU2B, P2RX7, RPL23AP53, RPL9, GAL,
QPRT, APCS, GATB, EEF1G, GPR85, CPEB3, LINC01711, LOC220077, IL15, HAP1, GP9, ACTL6B, RAP1GAP, UPF2, ADH1C, NUDT4, TAF1, PSMD6, HLA-DOA, ETV3, TMEM40, CEBPZ, NOL7, FSD1, APC2,
KYNU, KLHL2, SPR, ALOXE3, KATNA1, PEX11A, TRPM2, IFT27, FDFT1, MLNR, WDR5B, DELEC1, PITX3, FAM90A1, SNCG, ENTPD7, SLC36A1, RPS25, NFIB, PDCD11, PCDHB13, PIN1P1, ERCC2, TYR, USP22

Down-regulated or lower (300):
ACSBG1, ADO, AGFG2, AGXT, ANGPTL2, AOC3, AP3D1, AP4E1, APBA1, APH1A, ARHGAP1, ARHGEF11, ASCL3, ATG10, ATN1, ATP6V0A2, B4GALT7, BCL2L1, BDKRB2, BRCA1, BRIP1, BSN, BUB1, CABP2, CACNA1F,
CACNB4, CADPS, CAMK4, CCDC28B, CCL20, CDCA8, CDH18, CDIP1, CDK2AP1, CENPN, CHD1L, CHEK1, CHKA, CHRD, CHRNA6, CLDND1, CNOT4, CNTNAP2, COL19A1, COL6A1, CPN2, CSF3, CTAGE9, CTDP1, CTRB2,
CTRL, CUL1, DEDD, DENND1C, DHRS7, DHX16, DNAJC7, DNM1, DPF3, DSG2, DTNB, E2F1, EFCAB14, EID1, EIF4E, EIF4G2, ELK1, EMC1, ENOPH1, ENOSF1, EPB41, EPB42, EPN3, ERC1, ERLIN2,
EXOC7, EXOG, EXOSC2, FAM110D, FAM204A, FANCG, FANCI, FERMT2, FGF16, FGL1, FKTN, FOXC2, FPR1, GABBR2, GARNL3, GID4, GPR15, GPR37, GRM1, GSTT4, GUCY1B2, GYS1, HES2, HIPK2, HLA-F-AS1,
HMGXB3, HMMR, HRH4, HSPA6, IARS1, IFNA2, IFRD1, IL9, JAG1, JPT2, KCNK7, KCNQ1DN, KHDC1L, KIFC1, KLK1, KLK15, KPNA4, KREMEN2, KRT37, KRTAP1-3, LAMC2, LAPTM5, LASP1, LBR, LINC01565,
LMAN2, LOC100131825, LOC100507164, LRRC14, MAP2K4, MAP3K9, MAPK8IP1, MARCKSL1, MDM4, MED25, METAP2, MIEF1, MLEC, MLLT10, MSH3, MTERF4, MTHFD2L, MTMR9, MYCNOS, MYOG, NALF1, NCAPD2, NCOR1, NISCH, NOL6,
NPAS3, NRXN1, NSUN5P1, NUCB1, NUP62, NUP62CL, NUP88, NXPH4, OR7C1, OR7E47P, ORAI2, OTOR, PADI4, PAPOLG, PBOV1, PCDHGA1, PCDHGA3, PCDHGB5, PCNX4, PCSK7, PDE3B, PDLIM3, PEX13, PGCKA1, PLA2G5,
PLEKHH3, PLK4, PML, PNLIPRP1, POLR3C, POT1, PPIL2, PPP2CB, PPP2R2D, PPP2R5A, PRDM4, PREX2, PRKAG2, PRKRIP1, PRM1, PRORP, PSD4, PSG6, PSMF1, PTGDR2, RAB11FIP5, RAB35, RALA, RB1, RBMY2FP,
RFWD3, RHO, RIMS1, RPL18, RPL3, RPN1, RRP15, RUNX2, SACM1L, SAMD4B, SBF1, SCAI, SCAND2P, SCARB2, SCN2B, SEC14L1, SENP7, SERPINH1, SH3BP1, SIRT6, SLC16A10, SLC17A6, SLC6A15, SMO, SMU1,
SNAP23, SOCS1, SOCS7, SOSTDC1, SOX14, SPATA2, SPECC1L, SPRED2, SPRYD7, SPTLC1, SRP72, SSR2, STIM1, STK4, SYNGR3, SYT13, SZRD1, TAF5, TAF6L, TAS2R16, TAS2R7, TBR1, TCF3, TCF7, TCHH,
TCP10L, TECTA, TEF, TEX11, TGOLN2, THPO, TIMP2, TIPRL, TM9SF3, TMEM242, TMEM50A, TNFSF11, TNP1, TOR3A, TOR4A, TPM1, TPRA1, TPSG1, TROAP, TSC22D2, TULP3, TXLNG, UBA3, UBE2D3, UBE2L3,
UBE3A, UBE3C, UCP1, ULK4, UNC119B, USP29, USP39, VAC14, VAV2, VPS13D, VPS45, WASL, WDR45B, WDR6, WNT10B, ZBTB7B, ZCCHC4, ZFP2, ZMPSTE24, ZNF148, ZNF212, ZNF276, ZNF3, ZNF507, ZNF518A
